gallamine
Homo sapiens, Harmonizome dataset LINCS L1000 CMAP Chemical Perturbation Consensus Signatures

Set type: small molecule perturbation
Association: gene-small molecule associations by differential expression of gene following small molecule perturbation
Measurement: gene expression by L1000 assay

Increased expression (4):
- VSTM4 (V-set and transmembrane domain containing 4)
- RAC2 (Rac family small GTPase 2)
- DNASE2B (deoxyribonuclease 2 beta)
- SPACA9 (sperm acrosome associated 9)

Decreased expression (3):
TNFRSF21 PUF60 PLSCR1
